Organism: Homo sapiens
Source: ChEA3 benchmark signatures
Content: genes that go down after a single transcription factor is knocked out, knocked down or overexpressed (GEO study)

Genes (303):
TMEM154, RPS19BP1, NDRG1, MOB1A, GINM1, IFNA21, PLXNC1, DDR2, PAK1IP1, RECQL5, AAR2, GPAT3, IL27RA, ELP3, ETS1, CUTALP, DNAJA2, MYBL2, COCH, TXNDC15, RHOBTB2, PKP4, GPX7, SLC75A1, YWHAE,
PALD1, PSMB1, ANTKMT, NRK, CCPG1, FANCD2, SAR1B, AKR7A3, GMCL1, TRPS1, LMTK2, PPIB, PCYOX1L, ZNF451, XPOT, VCPKMT, TXN2, DEAF1, ZNF700, GET3, ZNF503, SMG9, TMEM245, MUC13, BAMBI,
HPSE, ACTR8, TMED4, LAMP2, ZNF324, HNRNPA3, MIR345, ARL14EP, FIBP, NEK1, RCBTB2, SLC44A4, IRF4, ATAD2B, SLC35D4, IGLL1, RHOQ, HIVEP3, BABAM1, SORT1, ACTN1, ARHGEF17, NDFIP2, HNRNPA1L2, PRPSAP2,
MTDH, VPS37B, UNC93B1, ADAM17, CLIC6, ABHD5, PTRH2, GMEB2, DGCR6, UBL4A, GALNT11, JTB, HIGD1A, ENTPD6, IRF8, KLHL23, NIBAN2, SLC1A5, FNBP4, ELOVL5, ARPP19, UGCG, SARS1, SNORA12, E2F1,
SMIM8, MCF2L2, LAX1, WNT10A, INHBE, TMEM145, AKIRIN1, RPS6, SGK1, CHPT1, MS4A7, RAPGEF2, ZMAT3, RPA1, RCCD1, ZBTB22, DUS1L, NLGN2, NCOA3, ZNHIT2, ALDH6A1, SNW1, MYC, MRPL57, ZBTB43,
ST7, MYL12A, RGL1, MIR155HG, KLHL9, CD93, CAMK1, EVI2A, TESK2, DOK3, TMOD1, DBNDD1, HOTTIP, BCAR3, PLXDC2, USF1, FAM107B, TXNDC11, RFX1, AMMECR1, N4BP2, TXNL1, ACOT8, PIM1, LONP2,
PLIN2, PLPP5, CFDP1, BBS2, FCHSD2, CCNG1, NMT1, EDA2R, KCNMB2, NAPA, UTRN, MTPN, NFATC2IP, PXDN, PCYOX1, ZC3H15, ABHD6, FADS1, UQCC3, OLMALINC, PRELID3B, ADI1, NCBP1, SLC38A2, CC2D1A,
CD320, GDPD1, STX16, FICD, PFDN2, ZNF148, CREB1, CCDC69, PIK3CG, SNORD35B, UBTD2, UBE4A, CASP3, KAT5, ANXA3, RASSF6, PUS7, TMEM87B, FECH, ASS1, POFUT1, RASSF1, NCAPD2, SLC35F6, SH3BP2,
RNY5, EEIG2, LANCL2, RPL23, NPIPB5, ABCC9, LYRM7, SNRPD3, ZNF649, SERTAD1, GRIA3, ZNF691, DET1, ZNF500, GMPR, ITGA4, KIZ, MIF4GD, RRP1B, MAP1LC3B, PDHA1, KCNV1, ID2-AS1, MON2, SNHG7,
MAP3K9, EPB41L3, PREB, SLC35E1, CEBPB, MRPL37, CCR2, RNF114, GADD45A, SERP1, WDR48, FBXO21, MGLL, FOXC1, TENT4B, SOWAHA, HACD3, CEBPD, ITGAE, NUCKS1, ZNF12, RNF135, TMED10, ISG20L2, PRPF40A,
FAM209B, TIMM8B, WSB2, SUMF1, SNORD13, GRIPAP1, PAPSS2, TMEM80, RNF157, MAML2, MFHAS1, CAMKK2, APOL2, PRKCH, ATP6V0D2, TNPO3, IKBIP, HPCAL1, TUBB2A, ZNF394, UEVLD, DBT, CREBRF, SORBS2, AICDA,
STK38L, TXNDC5, KAZALD1, PSMD8, RBM43, SRCAP, ZBTB33, EHBP1L1, TRMT10A, PTPN4, KLHDC9, FKBP4, STIP1, UPF3A, ATG14, JUND, LEPROT, KCTD20, PSIP1, GADD45B, CNST, KIAA0930, PARP14, DDIT3, ATP9B,
CREBZF, RRAD, IRAK3

Experiment: IRF8 KD HUMAN GSE50588 CREEDSID GENE 2826 DOWN
